Organism: Homo sapiens
Source: Harmonizome dataset CM4AI KOLF21J CRISPRi Gene Perturbation Atlas
Set type: gene perturbation
Association: gene-gene perturbation associations by differential expression of gene A following perturbation of gene B
Measurement: gene expression by RNA-seq

Increased expression (221):
KLHL35, SH2D6, GSTM5, GJA10, ZNF560, AADACL3, FFAR4, SLC16A6, CEP295NL, SSTR5, FCRL5, CXorf65, TNFSF15, SLCO1B3, XPNPEP2, HLX, INHBC, NPPB, KNG1, IGFL2, HEATR9, ZNF467, SOX14, MTERF1, TRPV3,
OR8S1, TRPC5OS, BMP5, CPLX3, STAP1, SGCA, PCDHGA11, TWIST1, PSD4, ABRA, GNRHR, SPINK13, ADAMTSL2, BAAT, NOTUM, LCN12, UBA7, ACTL7B, KCNE1, MCOLN1, TCP11, OC90, PITX1, NRN1, CIMIP4,
DIPK2B, LORICRIN, PYDC5, ALDOB, PROP1, GPX6, GPX5, AANAT, SRGN, RSPH4A, RNF227, CBY2, IRF2-DT, C1orf232, OOSP4B, H3C13, C20orf204, MYMK, LY6L, PEAK3, IQCN, CFAP276, SPMIP1, PAPOLB, PTP4A1,
SLC22A25, FOSL2, EDAR, ARL5C, PRB4, OAS1, PCDHA2, ACTL8, TAS2R31, NR1I3, C10orf67, TMEM190, KHDC1L, GATA1, GATA3, AIMP1, NDP, RNF183, IL16, OOSP1, SIM2, RAET1E, GFI1B, TDRD10, SLC11A1,
NPBWR1, ALDH3B1, COX6A2, CCDC27, DRD3, P2RY13, IL40, TEX19, TDRD15, PRM1, ABCG8, CNTF, RNF112, SLC13A2, EDN3, TNF, SYNE3, AQP7, CTAGE4, LCN1, CHI3L2, KLK15, SERPINB3, FAM151A, LMX1A,
C10orf105, DKK1, TTC22, ZNF831, SRD5A2, LRRC24, ART4, SPATA16, LRRC25, KLK12, RBBP8NL, ZFP92, CHRNA6, HLA-DQA1, ITGA11, TPPP3, MORN5, PDCD1LG2, FCRLB, CHST5, FNDC8, A3GALT2, PF4V1, PPP1R3G, OR13A1,
FZD1, TGM4, TBC1D21, TGM3, ADRA1D, PRR15L, CIB3, ABCD2, RNF224, SLC5A3, LST1, NKPD1, MYOZ2, AOC1, POTEJ, NGF, POPDC2, NLRP9, FOXG1, CMPK2, SERPINC1, TBPL2, RP1, OR3A1, PCDHGB1,
SAAL1, BNIPL, OR1F1, NKD2, CBLB, PEX3, ARHGEF33, TCF15, AGPAT1, TRIM8, FBXO10, DNAI1, VIPR1, MBTD1, GCLM, PRRT2, COA4, DOLPP1, ZGPAT, NDUFS3, GLRX5, RAB5IF, FRS3, C2CD2L, USP28,
DOK6, MORN2, TRAP1, COL1A1, POU6F1, PRKACB, ZNF514, NUDT16L1, NEBL, ARHGAP28, GRB2, SLC12A4, TSPAN18, NAT1, NFASC, SDC2, DHX33, DUSP12, SLC1A5, CDKN1C, PITPNB

Decreased expression (119):
ELF4, KCNIP3, GABRB2, CORO6, GTSF1, HIC1, SGCZ, ABHD15, FRK, NRG1, ICAM5, RASD1, ZNF609, FSCN3, TDRD3, TDRD1, HLF, FNBP1, PARP3, SMOC1, COX7C, CLDN5, SPINK6, TM4SF20, CD48,
TMEM11, HSPB6, FAM186A, MGAM, RAG2, H2BC17, PREX2, LOC122526780, OR56A3, SCNN1B, LRRC3, GDPD4, GDPD3, SPMIP9, LGALS14, GFY, CITED1, CFAP65, SERPIND1, GNGT2, CYP2J2, PHF24, NGFR, CDS1, STK26,
TMEM278, NRIP2, RGPD1, CACFD1, CCAR1, RPL41, ZBTB18, ZNF416, TTC6, PRKCG, CNOT1, RAB12, SPART, SMAD4, ANXA4, MZT2B, CLK2, GTPBP2, TMOD2, DAG1, BPTF, AGBL5, HLA-DPA1, OVCH2, HAPLN1,
SLC25A48, ZNF574, WIPF1, RHOXF1, MOAP1, SESTD1, BNIP3L, GABPA, FBXO6, ANO4, OMA1, NBPF14, CDHR4, TRPM3, ZNF749, RASSF4, ASB13, TMEM263, PPP1R3D, RBM46, PDCL2, PKLR, COLEC11, CHCHD5, EXOSC1,
ALG1L2, FAU, VEZT, MSRB2, PLAA, MRAP2, DYSF, LAMTOR2, RPL27, PDS5A, NELFE, VPS4A, ATPSCKMT, ATP13A3, HEXB, CNGA1, HMBOX1, CATSPERQ, ZNF480

Set: POU3F4
POU class 3 homeobox 4. This gene encodes a member of the POU-III class of neural transcription factors. This family member plays a role in inner ear development. The protein is thought to be involved in the mediation of epigenetic signals which induce striatal neuron-precursor differentiation. Mutations in this gene are associated with X chromosome-linked nonsyndromic mixed deafness. [provided by RefSeq, Dec 2012] (NCBI Entrez Gene Database, 5456)
